Vinblastine (sulfate)_J82
Homo sapiens, Harmonizome dataset Tahoe Therapeutics Tahoe 100M Perturbation Atlas

Vinblastine (sulfate) perturbation in J82 cell line (Tahoe Therapeutics)

Set type: drug perturbation
Association: gene-drug perturbation associations by differential expression of gene following drug perturbation
Measurement: gene expression by RNA-seq

Increased expression (100):
HSP90AA1 NALF1 PLOD2 NAV2 HSP90AB1 IGFBP3 ASPH GBE1 TRIO INTS6 TLE4 PHACTR1 ZSWIM6 ENO1 SET FNDC3B PDIA3 ASAP1 UBC SMAD3 ABCA1 PKM STAT1 ABL2 NEDD4L
HSP90B1 SLIT2 MBNL1 HNRNPA2B1 PABPC1 CANX HSPD1 ABI3BP SQSTM1 RIGI PRELID2 PCBP2 ABTB2 HIVEP2 MYOF PLSCR1 ERBIN BBX FLNA FN1 VCL PDLIM5 RAD51B ATXN1 FNIP1
POTEF KTN1 RND3 LIMCH1 LPP CRIM1 GLS2 SPOCK1 SEPTIN9 IMMP2L DST WWOX HSPH1 PARP14 SEMA5A SDK1 PBX3 ZC3HAV1 DLG1 AGAP1 KMT2C CLIC4 GALNT18 RNF213 LDHA
NAP1L1 LRMDA HNRNPC MED13L DTNA MYO10 RUNX1 MSN ITPR1 PTPRG TPM3 ANKRD33B FHIT SMYD3 UTRN EFNA5 ZFP36L1 UBAP2 CEMIP2 PRKCA KCNMA1 JARID2 SMG1 DIPK2A TUFT1

Decreased expression (100):
SERPINE1, PHLDB2, HLA-B, PALM2AKAP2, AKAP12, GAPDH, NAMPT, GLIS3, OSMR, FTH1, TXNRD1, EXT1, ATP13A3, HLA-C, TUBB, SMURF2, MT1X, MT2A, POSTN, FTL, HEG1, SEC61A1, CD44, TGFB2, TMSB10,
MAP1B, F3, RPS6, RPL35A, RBMS3, SLC12A8, ACTG1, ELL2, MKI67, CXCL8, ARFGEF2, GOLGA3, LOC112694756, HIF1A, RPS6KC1, PGK1, SCFD2, RPL12, ARF4, VPS53, TRIM56, LOX, RPS19, TMEM41B, STARD13,
GPR107, FOXP1, ARF1, MYH9, GOLGA2, EIF1, PLCB4, UFM1, PRRC2B, GRAMD2B, PTPRF, SEMA3C, RPLP2, TUBB4B, GADD45A, TMSB4X, CREB5, MAP4, BLZF1, ANKRD10, MYL12A, NPPB, RHOBTB3, KLF6, ARPC2,
GOLT1B, UGGT2, PTX3, IARS1, ZXDC, CTSD, NUP214, RAB2A, MGLL, COPB1, SCD, SENP5, HM13, MON2, PRUNE2, RPLP1, RPL35, NT5E, FSTL1, RPL26, SERF2, MYL12B, HLA-A, BSG, ZEB2
